CPC008 HEPG2 6H-BRD-K16940042-10.0
Homo sapiens, Enrichr library LINCS L1000 Chem Pert

Set type: genes differentially expressed after treatment with a drug or compound
Resource: https://clue.io/

Up-regulated or higher (78):
JUN, CRCT1, TBC1D1, CYP51A1, PPIA, HUS1, IQCH, MSRA, GNAI3, TALDO1, HUNK, BMAL1, GABRA6, BMP10, C1orf35, ITGB3, WEE1, LIMCH1, TGM2, ARIH1, MTCL1, DYRK2, ALDH3A2, MFNG, SLC14A2,
TCF12, PRY, ARHGAP33, RARB, PAGR1, ERC2-IT1, CACYBP, IGHM, PPIC, DKFZP434A062, KHDRBS3, CEP104, GRIK1, TANC2, ARHGAP35, ACO2, SMC1A, IGFBP1, TAF6, KLHL9, EPOR, ATP6V0A2, STAMBP, ANKRD26, PPFIBP1,
EN1, APOF, CCND2, PPIB, AHCYL2, PPID, PKLR, ST3GAL6, KAT7, NPAS2, PTPN13, KCNJ16, PMPCA, DMWD, CCKBR, BAX, SUB1, BNIP3, DPM3, EI24, ATXN2L, ARID1A, ZFAND5, NR2F6, RTN3,
ALDH18A1, PNLIPRP2, PPFIBP2

Down-regulated or lower (35):
ACTL7A AP3D1 ARHGAP35 ARID1A ARID3B ARID4B ASMT ATOX1 ATXN7L1 AZGP1P1 BABAM2 BICD1 CCDC25 CD6 CDC42BPA CHIC2 CRB1 CTSE DHRS2 FAM13B FEV FOXG1 GAP43 GAS2 GATA3
GNPDA1 GRIN1 HHEX HLA-DRA ISL1 KXD1 PMAIP1 PRKACA PSMC6 SIRT5
